Organism: Homo sapiens
Source: CM4AI KOLF21J CRISPRi Gene Perturbation Atlas, Harmonizome

Up-regulated genes (284):
ACADS, ACOX2, ADAM23, AICDA, ALAS2, ALDOC, AMPD1, ANGPTL6, ANKRD53, ARHGAP11B, ARHGAP20, ARHGAP36, ARHGEF35, ART1, ATP2B3, AXDND1, BAIAP3, BEX1, BLTP2, BRMS1L, BTBD16, C16orf78, C1orf146, C2orf66, C6orf163,
CADM2, CAPN10, CAPN3, CARD18, CATSPER4, CBLIF, CBLN2, CCL5, CCN5, CCR9, CD68, CER1, CFAP221, CFB, CHL1, CHM, CIB4, CIDEA, CIMAP1D, CIMIP3, CLEC12A, CNNM1, COXFA4L2, CRADD, CRELD1,
CRYGN, CSF1R, CSF2RA, CSGALNACT1, CTRB1, CX3CR1, DDX4, DLX4, DOCK8, DRD2, DUSP9, ENTREP1, ERFE, ERICH4, F2, F8A1, FAIM2, FAM117B, FAM151A, FAM240A, FAM3D, FBP2, FCER1G, FGF17, FGF19,
FNDC11, FRMD4A, FRMD7, G6PC1, GABRR3, GATA1, GATA4, GCC1, GCKR, GFY, GGT6, GLYATL3, GOLGA8T, GPR12, GPR150, GPT, GRB14, H2BC7, H2BW1, HES4, HES7, HHATL, HJURP, HLA-DQB2, HMGB4,
HMX3, HS3ST2, HSPA4L, HSPB6, HUWE1, ICAM4, IDO2, IFNK, IL2RB, INSL3, IQANK1, IRF4, IRF8, ISL1, KANK1, KCNA6, KCNC2, KCNE4, KLHL24, KLK2, LANCL3, LGALS9, LIPK, LOC124902436, LOC124909439,
LRRC38, LRRC43, LRRD1, LRRTM1, LTC4S, LYZL6, MACROH2A1, MAGED4, MEI1, METTL14, MILR1, MLC1, MLLT1, MMRN2, MTIF3, MUC13, MYH4, MYO19, NAGS, NDC1, NDUFAF6, NDUFS8, NECAB2, NEUROD4, NNMT,
NOXO1, NPIPA7, NRIP2, NRM, NSMCE3, NSUN7, OGN, OOSP3, OR11A1, OR2AG1, OR2AT4, OSGIN1, OTUB2, PADI1, PAPOLB, PAX7, PCDHAC1, PCDHGB2, PDE7A, PDS5A, PECAM1, PHGR1, PILRA, PIP, PIRT,
PITX2, PITX3, PLA2G2C, PLB1, PLXNB3, PNMA8B, POTEG, PPARG, PPP1R3A, PPP3CC, PRDM1, PRKG1, PROZ, PRR20G, PRRT1B, PRRT4, PRSS22, PRSS38, PRSS50, PRSS53, PSD3, PSEN1, PTGFR, PXDC1, RASA4B,
RASL10A, RASSF10, RBPJL, RERGL, RGS11, RNF227, RSPH4A, S100B, SAMD11, SCARB1, SCGB3A1, SCGN, SCIMP, SDR16C5, SELENBP1, SETD1A, SETDB1, SEZ6L, SH3TC2, SIMC1, SKA1, SLC12A3, SLC28A1, SLC28A2, SLC31A1,
SLC49A3, SLC4A1AP, SLC5A11, SLX1B, SMIM23, SMIM45, SMYD1, SNX32, SOST, SP140L, SPEF1, SQOR, SSTR5, STARD13, STMND1, SV2C, SVEP1, SZT2, TARM1, TBX3, TCEANC, TDRD1, TECPR2, TEX12, TFDP2,
TIGD3, TLR6, TMEM109, TMEM179, TMEM184A, TMEM215, TMEM221, TMEM82, TMEM9B, TMIGD1, TMOD4, TMPRSS13, TMPRSS7, TNFSF4, TNNI1, TP63, TPSG1, TRHDE, TRMT11, TTC39B, UNC13C, UNC45B, USP35, VENTX, VTCN1,
VWA3A, YPEL4, ZBTB20, ZFP57, ZFP92, ZNF280C, ZNF320, ZNF561, ZSCAN5B

Silenced gene: FOXK1
